Set: CPC006 OV7 6H-l-690,330-10.0
Species: Homo sapiens
Database: Enrichr library LINCS L1000 Chem Pert
Set type: genes differentially expressed after treatment with a drug or compound
Resource: https://clue.io/

Up-regulated or higher (63):
- ABCB9 (ATP binding cassette subfamily B member 9)
- ABCD3 (ATP binding cassette subfamily D member 3)
- ACTN4 (actinin alpha 4)
- ADH5 (alcohol dehydrogenase 5 (class III), chi polypeptide)
- ALOX5AP (arachidonate 5-lipoxygenase activating protein)
- ANGPT2 (angiopoietin 2)
- ARFIP1 (ARF interacting protein 1)
- ARFIP2 (ARF interacting protein 2)
- ARID1A (AT-rich interaction domain 1A)
- ARID5B (AT-rich interaction domain 5B)
- ARPC2 (actin related protein 2/3 complex subunit 2)
- ATF4 (activating transcription factor 4)
- ATP2B2 (ATPase plasma membrane Ca2+ transporting 2)
- ATP6V1E1 (ATPase H+ transporting V1 subunit E1)
- AURKA (aurora kinase A)
- B3GALT1 (beta-1,3-galactosyltransferase 1)
- BABAM2 (BRISC and BRCA1 A complex member 2)
- BCAP29 (B cell receptor associated protein 29)
- C11orf71 (chromosome 11 open reading frame 71)
- CAPN1 (calpain 1)
- CCDC59 (coiled-coil domain containing 59)
- CDK10 (cyclin dependent kinase 10)
- CEP57 (centrosomal protein 57)
- CEP85 (centrosomal protein 85)
- CHRNA9 (cholinergic receptor nicotinic alpha 9 subunit)
- COPS8 (COP9 signalosome subunit 8)
- CPD (carboxypeptidase D)
- CREBL2 (cAMP responsive element binding protein like 2)
- CTAGE11P (CTAGE family member 11, pseudogene)
- DENR (density regulated re-initiation and release factor)
- DHRS12 (dehydrogenase/reductase 12)
- DHRS2 (dehydrogenase/reductase 2)
- DPT (dermatopontin)
- ECEL1 (endothelin converting enzyme like 1)
- EGFR (epidermal growth factor receptor)
- FNDC4 (fibronectin type III domain containing 4)
- FOSL1 (FOS like 1, AP-1 transcription factor subunit)
- HFE (homeostatic iron regulator)
- HSF1 (heat shock transcription factor 1)
- IL13RA1 (interleukin 13 receptor subunit alpha 1)
- KLHL21 (kelch like family member 21)
- LAP3 (leucine aminopeptidase 3)
- LGI1 (leucine rich glioma inactivated 1)
- NALF2 (NALCN channel auxiliary factor 2)
- NOLC1 (nucleolar and coiled-body phosphoprotein 1)
- NUP93 (nucleoporin 93)
- OPLAH (5-oxoprolinase, ATP-hydrolysing)
- OR10J1 (olfactory receptor family 10 subfamily J member 1)
- PHGDH (phosphoglycerate dehydrogenase)
- PLEKHH3 (pleckstrin homology, MyTH4 and FERM domain containing H3)
- PRCP (prolylcarboxypeptidase)
- RRN3 (RNA polymerase I transcription factor RRN3)
- SKIC2 (SKI2 subunit of superkiller complex)
- SLC27A3 (solute carrier family 27 member 3)
- SLF2 (SMC5/6 complex localization factor 2)
- SMNDC1 (survival motor neuron domain containing 1)
- SMYD3 (SET and MYND domain containing 3)
- ST3GAL5 (ST3 beta-galactoside alpha-2,3-sialyltransferase 5)
- TIPARP (TCDD inducible poly(ADP-ribose) polymerase)
- TMEM267 (transmembrane protein 267)
- TRIM13 (tripartite motif containing 13)
- UBQLN2 (ubiquilin 2)
- XPO7 (exportin 7)

Down-regulated or lower (70):
- KIF18B (kinesin family member 18B)
- EPAS1 (endothelial PAS domain protein 1)
- WBP1L (WW domain binding protein 1 like)
- PPIB (peptidylprolyl isomerase B)
- HUNK (hormonally up-regulated Neu-associated kinase)
- ZSCAN16 (zinc finger and SCAN domain containing 16)
- ENTPD7 (ectonucleoside triphosphate diphosphohydrolase 7)
- NPR2 (natriuretic peptide receptor 2)
- PTK2B (protein tyrosine kinase 2 beta)
- ZPBP (zona pellucida binding protein)
- APMAP (adipocyte plasma membrane associated protein)
- COCH (cochlin)
- KNG1 (kininogen 1)
- TDRD3 (tudor domain containing 3)
- ZNF787 (zinc finger protein 787)
- DYRK2 (dual specificity tyrosine phosphorylation regulated kinase 2)
- KLHDC8A (kelch domain containing 8A)
- PPP2R5D (protein phosphatase 2 regulatory subunit B'delta)
- BMP7 (bone morphogenetic protein 7)
- EIF1AX (eukaryotic translation initiation factor 1A X-linked)
- HLA-DRA (major histocompatibility complex, class II, DR alpha)
- ZZEF1 (zinc finger ZZ-type and EF-hand domain containing 1)
- ATXN7L1 (ataxin 7 like 1)
- TBPL1 (TATA-box binding protein like 1)
- ZNF783 (zinc finger protein 783)
- ZNHIT6 (zinc finger HIT-type containing 6)
- MSX1 (msh homeobox 1)
- ELAVL1 (ELAV like RNA binding protein 1)
- EFCAB11 (EF-hand calcium binding domain 11)
- PYY (peptide YY)
- NR3C1 (nuclear receptor subfamily 3 group C member 1)
- CDC14B (cell division cycle 14B)
- ABCA6 (ATP binding cassette subfamily A member 6)
- ARHGDIA (Rho GDP dissociation inhibitor alpha)
- AP2S1 (adaptor related protein complex 2 subunit sigma 1)
- CARMIL1 (capping protein regulator and myosin 1 linker 1)
- HERC6 (HECT and RLD domain containing E3 ubiquitin protein ligase family member 6)
- CPOX (coproporphyrinogen oxidase)
- OAT (ornithine aminotransferase)
- PGM5 (phosphoglucomutase 5)
- XBP1 (X-box binding protein 1)
- CD80 (CD80 molecule)
- ZNF79 (zinc finger protein 79)
- LHX1 (LIM homeobox 1)
- ZSCAN12 (zinc finger and SCAN domain containing 12)
- CLCNKB (chloride voltage-gated channel Kb)
- APOOL (apolipoprotein O like)
- ENPP1 (ectonucleotide pyrophosphatase/phosphodiesterase 1)
- AK2 (adenylate kinase 2)
- LEPR (leptin receptor)
- RRP1B (ribosomal RNA processing 1B)
- TARBP1 (tRNA guanosine 2 -O-methyltransferase TARBP1)
- LAMA2 (laminin subunit alpha 2)
- FGA (fibrinogen alpha chain)
- IQGAP1 (IQ motif containing GTPase activating protein 1)
- ABCA5 (ATP binding cassette subfamily A member 5)
- ZYX (zyxin)
- GATD3 (glutamine amidotransferase class 1 domain containing 3)
- IGF1R (insulin like growth factor 1 receptor)
- CINP (cyclin dependent kinase 2 interacting protein)
- GGT1 (gamma-glutamyltransferase 1)
- ZNHIT3 (zinc finger HIT-type containing 3)
- RAB11FIP2 (RAB11 family interacting protein 2)
- ITGA10 (integrin subunit alpha 10)
- ZNHIT2 (zinc finger HIT-type containing 2)
- ELL2 (elongation factor for RNA polymerase II 2)
- CLN5 (CLN5 lysosomal BMP synthase)
- NR3C2 (nuclear receptor subfamily 3 group C member 2)
- ZRSR2 (zinc finger CCCH-type, RNA binding motif and serine/arginine rich 2)
- COX7C (cytochrome c oxidase subunit 7C)
